Organism: Homo sapiens
Source: Harmonizome dataset Carcinogenome Chemical Perturbation Carcinogenicity Signatures
Set type: small molecule perturbation
Association: gene-small molecule perturbation associations by differential expression of gene following small molecule perturbation
Measurement: gene expression by L1000 assay

Increased expression (1000):
P4HA2, CDPF1, UBQLN2, UBE2L6, CDK7, HSPB1, TIMP2, TM9SF2, ANO10, DUSP14, ABL1, CYTH1, LCN2, TNIP1, BAG3, TWF2, GNAI1, FBXO7, H2BC21, ADI1, KIT, SHB, FOXO4, CGRRF1, BNIP3L,
DNM1L, SRC, LOC124907782, FRS2, FAM20B, GTPBP8, GARRE1, VAV3, TP53BP2, HSPA1A, RRS1, GOLT1B, RAB11FIP1, STIMATE, STK10, SARAF, ASB7, MYO10, ZNF394, USP7, DHRS7, PTK2, ZDHHC7, NCOA3, MFSD6,
PRKCD, FOXJ3, TM9SF3, TXNL4B, YPEL5, PKD2L2, CNOT8, NR3C1, HMGCR, P2RY10, SLC35F5, BCL2L11, TXNIP, CFLAR, MAP1LC3B, FBXO11, TAF13, H1-5, LGMN, ZNF675, PRKAG2, ZBTB7C, BLCAP, GPATCH8, SPTLC2,
ORC4, LRPAP1, RALB, MYO5A, FASTKD5, CIRSR, SYF2, DSTYK, ABHD4, CYTH3, H2BC12, CASS4, TERF2IP, PDLIM1, PAK4, BIRC2, HBP1, NCK1, CCNK, MKRN1, STYK1, TIMM22, CYSLTR1, GDPD5, H2BC14,
TMEM50A, E2F2, YY1, MEST, USP3, ZFHX3, PARP1, DYNLT3, GNB5, AKAP5, NSDHL, BCL7B, NRBP1, PRAF2, RTF2, MBTPS1, SACM1L, CCNF, ATG16L1, MTRF1L, MACO1, MCHR1, PTMS, EPN3, OR3A2,
CTCF, ZNF250, ATP2C1, ZNF362, SPOCK3, RERE, EFCAB14, EED, H1-4, DMTF1, ETV3, NPDC1, WDR82, TAPT1, OSER1, CCNA1, HACD3, FCHO1, TPD52L2, VHL, MYEF2, P4HA1, SCAI, COQ8A, SYNGR3,
PDE12, NIPAL3, PTPN21, PYGO1, WASF3, NDEL1, LITAF, PRCP, CCNG1, MAGIX, GABRA3, INSL5, IST1, CD48, UQCRC2, LAP3, VPS37C, DDHD2, YTHDF1, ATP1B1, ZNF749, NCK2, ADAMTS8, RNF114, SPAG7,
TMEM109, TWSG1, GLRA1, TRAPPC6A, HIC1, TAS2R7, RALGDS, KLRB1, FBXO22, VAMP3, CYB5R3, LBR, POU6F2, BTBD7, IL2, HAPSTR1, FOXB1, TENT4A, CARMIL1, HOXA2, HCRTR1, LSM14B, LINS1, P2RX2, SNW1,
TBC1D15, FLT4, SLC35A1, B3GALT5, SNIP1, HOXA10, BCO1, ZNF254, EVL, SPACA1, NDUFAF7, TAF7L, ATP6V0C, MAPKAPK2, ABI1, PLEKHM2, TAF1, TMCO1, HDAC2, RBM22, PACS1, GTF2I, NDUFAF5, SPI1, NHERF2,
PPP2R5A, PLA2G15, INPP4B, ERP44, PSMD9, ZFP69B, KHDRBS2, RAB3B, EXO5, GRN, CFAP43, B3GALT2, HMGCS1, FABP2, VN1R1, RNF11, ARRB2, SRP14, ZNF16, DIPK1A, CD22, PPM1A, RNASE7, ACOXL, FRMPD4,
IGF2R, METTL16, SMG1, PURG, RAP1A, IL21R, HOXB3, PPP4R3B, POU1F1, HLA-DRA, SCARB1, TGFB1, CCDC121, FOXE3, SKP1, TEF, GSC2, MMAB, ANKS1B, ZXDB, CFAP68, HMHB1, TESK1, BEST2, RNF187,
TRIM11, AP4E1, ZNF585B, CCDC69, CDC40, SETD2, ZMYM5, CLPX, MLNR, RASAL2, FOXD3, SMNDC1, BBX, TRPC3, MTCH1, FBXL2, MOAP1, SLC2A6, GNGT1, PPP1R13B, FNBP1, IL10RB, THSD4, KLF3, EPB41L4A,
GADD45G, HSD17B11, USP53, FOXD2, SERINC1, TRIB2, CEMP1, H1-3, SYN3, FADS2, PRKRIP1, MALT1, PLA2G2F, KCNA4, ASIC2, RFX3, OPN1SW, ZNF780B, IQSEC1, CHERP, NDRG3, PBOV1, OSGIN1, ZNF493, FEZF2,
PDE6C, NOX3, DDI2, TLR3, NCOA2, ARF1, NPVF, IL3, RCE1, SLC11A2, SRD5A3, H2AC19, PRDX5, ITM2C, UBE2L3, ZNF214, CTSL, GID8, IFNA6, BAD, TMLHE, NRXN3, HUNK, DGKB, OSBPL2,
SLC35A3, FOXL1, NTN1, ARID4B, TEX12, SEMA3D, ZNF613, RFNG, HSPD1, NR2C2, PDE5A, AMELX, PSG2, ELF4, PI3, BANP, TAPBP, CEP97, JUP, ZNF345, PNRC1, SPICE1, PAPOLB, VGLL4, TLL1,
AKIRIN1, RAB27B, IMPG1, CTSD, THNSL1, MTSS2, HSBP1, ILRUN, DNM2, TIGD6, DGKE, OR2J3, FGF8, MYLK, PLEKHF2, MSRA, TMEM132A, RNF19A, SNX3, FBXW11, HSPA1B, JAG2, ZNF391, HSP90AB1, MBTD1,
CSF1R, LAPTM4A, GPR85, GPRC5B, FAM204A, PSG5, MKNK1, ZMYM6, TLX3, EXD3, TGFBR2, IGHMBP2, MAP4, CLDN5, C5AR2, ST8SIA2, GFI1B, CRYBA1, ARIH1, TNFAIP8L2-SCNM1, GPER1, TRAM2, PTPN1, CWH43, SERINC3,
GBX2, MYLIP, STIM1, CBLL1, SYTL2, ULK1, VPS39, COTL1, LHX6, RAD21L1, ATG14, RASSF8, LSP1, IL7R, ARMC9, FBRS, WT1, RAPGEF2, PTTG2, KITLG, CSN1S1, CYLD, SEC14L4, GLRA3, PDE6H,
KRTAP9-9, OXCT1, IQSEC2, FSTL4, PPP4R3A, LPIN1, GM2A, KNL1, SEMA6C, ZNF234, SYPL1, KCNB2, COQ8B, CABP2, ZBTB33, KIRREL1, SUV39H2, ANXA11, VPS53, C6orf89, ZKSCAN8, LBX1, RAD21, GORASP2, TBX5,
RAG2, ATP6V1H, ANO2, ZNF207, MS4A12, TNFRSF4, TAS2R9, NRDE2, QSOX1, NUAK2, ATP6AP1, SENP7, LCOR, C2CD2, KLRC4, PRDM9, UBE2G1, TMEM127, MAPRE2, PTPRS, PKIG, HTR2B, WDR47, AP1G1, TAS2R10,
CCDC144A, MAPK1, CDC14A, POU4F3, GLUL, STAU1, NDUFA5, PDE11A, ARL6IP5, YME1L1, FGF12, IFT22, NTAN1, PAQR5, CENPO, MNS1, TBC1D22B, UVRAG, CAPN9, SPRYD7, QRICH1, VOPP1, ADRB1, GFOD1, MAP7,
ZNF37A, PHAF1, HCRT, SCN2B, CUX2, SNAP23, QSER1, ZSCAN2, CYP2A13, CUL2, PDCD4, CCT8, TRIM49B, ZNF674, NEU2, AHSA1, NPAS1, SOD1, AKAP8L, OGA, IKZF4, PDIA3, DLX6, DNAJC28, MTMR7,
XCR1, OSBPL9, MROH9, TMEM144, GRM7, BSG, CTNND1, TRPC5, NKX2-8, MYCL, RAB40A, IER5, KRTAP1-3, CACNA2D1, GHR, SGCB, SMARCD2, SOX18, ARFGEF1, STIP1, CRCT1, CDK17, SSTR3, CA4, FAM135A,
SLC25A3, ASCL1, PHC3, PPARGC1B, TCIRG1, NECTIN1, ARL6IP1, ZNF263, TMEM156, ATP2B3, ZNF471, KAT6A, ERV3-1-ZNF117, WBP11, PRP4K, SDCBP, BRSK2, COBLL1, KCNH6, H2BC15, DNMT3A, NUAK1, SHROOM2, RCAN3, SAP30L,
ADPRM, SOX1, DRD3, SLC15A3, SEMA3E, PLEKHO1, ZNF549, AP3M2, OR3A1, SOX17, S100A5, SOX14, AANAT, EMC3, RAVER2, ACSM1, CPLX2, VPS11, PTDSS2, MCF2L2, IL17F, MED25, RSRP1, PIGC, PDE7B,
ZNF157, DNAJA2, JPH2, LSR, SGCD, NFKBIL1, ALOXE3, F11R, PDE6A, COX4I1, IBSP, STX1A, IGF2BP2, PRKX, RPL3L, LPAR4, ACOT9, PPP1CB, GABPA, ZFX, RYBP, PRDM1, NLGN3, PTTG1IP, DNAJA1,
YARS2, ANP32D, RBMS2, PELP1, SIX2, PGM5, DOCK3, FTH1, KIF2A, IL18, CYTIP, AFDN, CPB1, NEUROG3, NPBWR2, VPS26C, PTPN6, CDK5R2, VEZT, MMP25, SLC25A30, LRRTM4, IKZF2, HOXD10, LAMP1,
IFT54, UBE2B, OR2J2, ZNF80, HES2, RARB, KTN1, SOX2, DOK2, GCM2, RPS6KA1, SRSF5, DAZAP2, MAPKBP1, CCDC88C, ADRA1B, SIX3, PI4K2A, OR2F2, STXBP6, COL2A1, ARHGEF3, PLEKHB2, CAMK2N1, ELK4,
TIAM1, CD6, CNTNAP3B, SPSB3, EPB41, CLPTM1, GNAO1, NDST1, ATXN2L, ADRA1A, TNFSF18, KAT6B, PEDS1, KIF24, IL10RA, TCF21, ZNF81, CREBBP, ATXN3L, SPO11, TFR2, PLAAT2, MOB4, RFPL1, KLK11,
NOTCH1, OR7C1, IFNA2, TRPM1, PRKN, B3GALT1, IL26, DDOST, TMOD3, PFKL, CCDC186, AHNAK, OR7A10, PRELID3A, TMED9, NUMA1, PEA15, PTPN14, RNASEL, RGS20, MED6, TACR1, RPE65, INHA, FLT3LG,
KRT9, PDIA5, CDKL5, ZNG1A, CRTAP, KCNK13, ITGA2B, GPR18, UCP1, BAHD1, CASP7, NFATC3, EDDM3B, EDDM3A, GPR25, SMAD6, GABRA5, NR2F1, CACYBP, ECE1, GLP2R, TUFT1, EMC10, ELOA2, SH2B3,
PLEKHH3, ZNF407, BAZ2A, CDK5RAP1, CD226, OR2B2, KLHL24, DOHH, AREL1, CBFA2T2, PHACTR2, ATP6AP2, SERGEF, FCMR, CLIC4, ZNF225, CNGA1, KMT2D, CD46, ZFP2, ZBTB7A, POU3F4, SCT, SNRK, CHRNB4,
IFRD1, KPNA5, CNKSR2, SCARF1, SLC6A3, GDI2, IL12B, ELAC1, GPATCH2L, ZNF667, TBX10, ZNF208, PPP1R3A, SYNPO, HSF1, CLSTN3, CDH6, POLR2J3, CSNK1G3, CDKN2D, ARF4, ITGB6, DOCK10, CAPN11, CYSLTR2,
MYH9, SMAD3, MEAK7, CAB39, VCPIP1, MYO1D, MRPL44, SPIN2A, CD59, BNIP2, IFNA5, AKAP6, AGBL3, HYAL4, IL5, STMN3, VIPAS39, RNF103-CHMP3, MSL3, TXNRD2, DCAF13, LPAR6, LYRM1, PIK3CG, GP5,
COMMD9, LINC02854, H2AC7, AMPD2, PYY, NTSR2, CRIP2, GIPR, PHLPP1, TMEM212, RIPK4, MGAM2, CACNB3, ZSCAN12, SMIM40, ZNF350, DSE, RIOK3, NPHP1, LGALS9C, H2AC25, VENTX, IFNA8, GRID1, TAF4,
PLCH1, GREB1, FZD1, PPIAL4H, KIAA0408, FUT9, COPS7B, PNPLA3, LPGAT1, TNP2, PARD6B, EFNA2, TTC3, NR2F2, CDK13, PPARD, FBXO34, FMR1, SLC2A11, THAP9, AHDC1, MC3R, MITF, ALOX12B, ZNF460,
TFAP2A, NSMAF, TXLNG, BCAP31, MMP2, SERPINH1, DERL1, IKZF5, PLA2R1, DHX8, ASB8, CD7, ABCC4, CDH8, KCNH1, GNAT1, PKN1, GEMIN8, BMP10, CHD6, ATP4B, H2BC17, RGS10, ZIC4, HOXA11,
ZNF768, ANKRD11, GP1BA, ARMCX4, GIT2, LMTK2, LGALS12, AMN, ELAPOR1, GPR173, MC5R, MARK4, ROS1, GRM8, GNAI3, BFSP1, RTF1, ASXL1, HPCAL4, AXIN1, MPZL1, ADGRD2, NEUROG2, HTR2A, ENC1,
LILRA3, PPM1B, TEX10, KRT6A, SEC14L1, PCBP2, GPR39, SCN7A, HDGFL3, MYH15, HSPA6, RTN4, CAMK1D, FBXO24, GNRHR, DYRK1A, PPARA, GCNT4, CAMK4, STX17, GTF2IRD2B, GPR50, PHF24, BNC1, GAN,
ZCCHC14, KANSL1L, ACVRL1, FSCN2, LIMS1, PDCD1, LPCAT4, IFNAR1, CYCS, TBPL1, CRTAM, WNT7B, TNF, ELMO2, GOLGA6B, KLHL36, MSH4, SLC28A2, PTPN2, FUT1, IDS, NTN3, SC5D, ZNF155, GPR162

Decreased expression (602):
STUB1, ZDHHC6, GALE, UBE3C, ANKRD10, C2CD5, CNDP2, TIMM9, SLC5A6, PLS1, PLEKHJ1, MRPS16, MELK, IER3, DUSP6, ABCB6, RUVBL1, MRPL12, TUBB6, PCK2, TRIB1, AMDHD2, CCDC86, CDK4, PPP2R3C,
DSG2, CPSF4, POLR2I, PYCR1, ETFB, HEATR1, ASCC3, INTS3, TLCD3A, NLRP2B, MYC, AURKB, ELAC2, CHMP4B, RSU1, CETN3, NENF, ITGAE, HMGA2, ARFIP2, ZW10, PSMG1, NFKBIA, SUV39H1, PAFAH1B3,
DDB2, STX4, CDC20, SCAND1, RXYLT1, PSRC1, TCERG1, PREB, RBM15B, DPH2, TOP2A, ADO, PIK3R4, SKIC2, ZBTB35, DHX29, RAP1GAP, UBE2A, CDK1, NIT1, IFRD2, GDF15, CCNA2, FAM216A, BCCIP,
ST6GALNAC2, CHMP6, STAMBP, LSM6, AGL, OXLD1, MAPK13, TCTN1, NIPSNAP1, KIF14, RPP38, TCFL5, ICAM1, NOC3L, NUP85, CPNE3, MYBL2, SLC35B1, IDE, TSPAN4, ACOD1, PMS1, GNPDA1, ENOPH1, POLD4,
ZNF593, NDUFAF3, CENPE, ORMDL2, TXLNA, COG4, AARS1, CBR1, ACADM, MSH5, CENPX, SCCPDH, DECR1, KEAP1, SNF8, SRRD, STK25, COQ4, S100A13, PCCB, RPIA, TLR4, ASF1B, KHDC4, MSRB1,
RPRD1A, CDC7, MTG1, COA4, TIPIN, IPO4, COA3, CEP55, TIMM10, PAGR1, NCAPG2, FPGS, QTRT1, BIRC5, LIF, AP1AR, THTPA, ICAM3, ACY1, RAD51C, POLE2, RMI1, MTERF3, MUS81, DNA2,
SLC25A13, DUS1L, FABP5, ATP5MC1, MEA1, MPV17, GMPPB, GLRX, MCM10, ENDOG, MRPS7, CUTC, TFB1M, BAX, DHRS4, TOPBP1, ZDHHC24, AKAP11, PYGL, GEMIN6, SPG11, FANCI, WDR43, GCDH, CSTF3,
IFT88, PRMT3, POLA1, GPN3, TERF2, MRPL17, HSD17B8, MTO1, EMC9, SQSTM1, AKR7A2, CDC6, PTPRE, TBC1D31, PIGF, PCNA, SPDL1, ASPM, ALG6, GLB1L, CCDC90B, CDK2, CENPS-CORT, POLR1G, AGAP4,
CASP8AP2, CDC45, PXMP2, MAK16, NFIL3, PLS3, NUP88, PPP1R14B, HADH, DNPH1, SLC25A10, SIGMAR1, POLR3K, SRMS, DAZAP1, NDUFA7, ARHGAP5, MDN1, AKAP8, CHEK1, TRIP13, PUS1, PGAM4, FARSA, ABCE1,
RUVBL2, UGGT2, SLC30A9, RMDN1, PFAS, FASTKD3, CNTRL, SLC38A10, C1RL, BBS1, PLGRKT, NPM3, UCHL5, EGR1, RPA3, EXO1, GYS1, PSME2, FIBP, MRPS2, PPP3CB, SRP54, LAGE3, TBP, PUS7,
METTL1, PEPD, SEH1L, R3HCC1, PYROXD1, BYSL, RFC4, RRP9, PDSS1, SLC50A1, SNRNP40, TBC1D10C, UMPS, NELFE, SERPINB1, PGPEP1, NINJ2, PPY, TEDC2, MGP, KNTC1, EXOSC8, TNNC1, TUBG1, PAM16,
SURF2, BLM, POLR2L, TIMM23, OIP5, APBA3, RBFA, POP5, BOLA1, LCMT2, UFL1, VMP1, PALB2, ENOSF1, PCMT1, LBHD1, AIMP2, POLDIP2, CUEDC2, FOXK2, MCAT, BCS1L, RNF128, PRR3, SPOUT1,
DHFR, MSTO1, ENTR1, ZNF586, PDCD11, SLC16A6, TOM1L1, IBTK, SACS, TMCO6, HEBP1, CISD1, TRAPPC12, DCPH1, CHUK, GALK1, EMG1, DFFA, INTS6, JADE1, WDR18, FANCG, UQCRQ, GK, ELMO3,
MRPL3, COMMD8, TTC4, ICAM2, ABHD6, MED13, ALG5, NUTF2, SPAG5, NDUFAF4, LRBA, MAPK9, HACD1, DCK, ACO1, TCEAL4, ELOVL6, LAD1, MTX1, MST1R, PCYT2, NACC2, ZWILCH, CNMD, DUSP3,
NT5DC2, NAT9, FGFR4, ZNF83, TNKS2, GOLGA3, MRTO4, NPLOC4, MRPS31, NDUFAF1, TRAPPC8, WDR77, HOOK2, ZNF200, HELZ, ZMIZ1, EBNA1BP2, PIGG, A1CF, CCDC92, GLOD4, SEPHS1, MAD2L1, ECH1, NCLN,
RPS6KC1, LACTB2, DTYMK, CD320, GPX4, DPM2, TASOR, SDR39U1, MRPL34, CIDEB, RWDD2B, INTS13, RPAP1, RSAD1, AHCYL1, ACOX1, DAPL1, TRIP6, CBX5, GEMIN4, POLE, TRMT13, FAH, NUP42, CAPRIN2,
NME1, PLAAT3, SLC25A11, PAXIP1, PACSIN3, RBKS, TTC27, GMPPA, RELB, MRPL30, CARD8, GADD45GIP1, STK16, PSMB10, GTF2H1, APPBP2, DNAJC13, EEF1E1, CENPM, COPS7A, HTRA2, AK6, TMEM208, PDE6D, MRPL23,
MYCBP, SLC25A32, MRPL19, BAZ1A, SDF2L1, TERT, EDEM1, FOSL1, TMEM53, MINDY1, CDC25B, HNRNPL, KIF15, OSGEP, SLC37A4, NTS, PNPO, CEBPA, TIMM8B, MYG1, AGMAT, SMPD2, COL6A3, CRYL1, GTF2H5,
KMT5B, FAM114A2, BOLA2B, RAD51D, ETNK1, MRPL57, LDHD, ENTPD7, TFDP1, GTF2H4, CSTF2T, MYO5C, TSNAX, MRPL58, ERLIN2, PPIP5K2, TEFM, GINS1, DARS2, SLC7A9, SRPX, POLA2, PPARG, TBC1D16, SPTAN1,
HDAC6, EEF2KMT, WDR12, POLR2H, CYBC1, PIH1D1, CLPP, U2SURP, WDR19, GSPT2, MTCH2, NAP1L3, TAF9, NDUFC1, ERGIC2, EMC6, UROS, CTPS1, NEK4, DRAP1, ZPR1, AARSD1, ZNF672, RBX1, NUP62,
ARHGAP1, FBXL12, TDP1, CCNB1, COQ3, GTPBP2, HAX1, MORC2, TIMM13, VARS1, CYB5R2, TEX30, CYREN, WASHC3, NANOS3, MAB21L2, GTF3A, HMGCL, ZNF274, USP11, TRIOBP, DDX56, NUP155, ZNF688, REX1BD,
KYAT1, NDUFA3, PURA, CHAF1A, ICE2, MRPS33, ZBED5, DPP8, HNRNPAB, MYL9, RFC5, RRP7A, NDUFS6, IL13RA2, HLA-DRB4, GTPBP6, SRRM5, ZMAT5, PDS5A, ANKRD17, COX7A2, PHF7, MAT2A, S100A6, LOC128966622,
MCTS1, ATAD3A, CBY1, UQCR11, LOC124908558, TRPM4, SOX4, BCKDK, PUM3, SSH3, TRMT61B, SLC2A9, TP53I3, RRP12, RAD51AP1, TCTN3, SYNE2, ENTPD6, NHP2, PYCR3, CCNH, RNF40, TMEM177, RPH3AL, ZWINT,
SENP6, CHST2, PAOX, DMBT1, MYO18A, ADAMTS1, HJURP, TRIB3, APTX, TPD52L1, POLK, FKBP3, ARMCX6, SRSF7, BARD1, PDF, ACP6, BRCA1, TMEM126B, SLC25A46, GATM, ZDHHC4, SLC67A1, CSRNP2, UBA1,
EIF4ENIF1, GPATCH2

Set: CRCGN009_HEPG2_24H:O05
geldanamycin 1.25 um perturbation at 24 h in HEPG2 (Carcinogenome)
